Organism: Homo sapiens
Source: Enrichr library Gene Perturbations from GEO
Set type: genes differentially expressed after knockdown, knockout, mutation or overexpression of the named gene
Resource: http://www.ncbi.nlm.nih.gov/geo/

Up-regulated or higher (208):
ADA, ADPRM, AICDA, AIM2, ALDH5A1, ANKRA2, ANKRD13C-DT, ANKRD36B, APOD, APOLD1, ARID5B, ASB13, ASPM, ATF4, ATM, BACH2, BCL7A, BET1, BIRC3, BLCAP, BMP7, BRD3, BRD8, BTG1, CARMIL1,
CASD1, CCDC28A, CCNL2, CD37, CD40, CD69, CDC7, CDK13, CEBPB, CENPU, CHAC1, CHMP7, CHPT1, CHST15, CIRBP, CIT, CKAP2, CLEC2D, CLGN, CLK1, CNNM3, COL9A3, COQ8A, CSNK1G3, CSNK2A2,
CTH, CXCR4, CYTIP, DCK, DCXR, DDB2, DEPDC1, DEPTOR, DIP2C, DTL, EAPP, EDEM1, EEIG1, EIF2AK3, ENTPD4, EZR, FAM117A, FAM3C, FCMR, FRAT1, FUCA1, GADD45A, GOLPH3L, H2AC6, HAUS3,
HAUS4, HECA, HERC2P2, HJURP, HLA-DMA, HMGCL, HMMR, HRK, HSD17B11, IFT57, IGBP1, IGKV1OR2-108, IL10RA, IL4R, ING3, IRF7, ISCA1, ITM2B, JAK1, KANK2, KBTBD2, KCNMB2, KCTD7, KHNYN, KIAA0040,
KLHDC2, KLHL24, KNTC1, LETMD1, LHFPL2, LIMD2, LOC651610, LOC728965, MAP1LC3B, MARF1, MBNL2, MEN1, MEX3C, MIS18BP1, MKNK1, MME, MNS1, MXI1, MYBL1, NBR1, NCAPD2, NDC80, NDE1, NEIL1, NFIL3,
NFKBIA, NR1D2, NT5C2, NXF1, OGA, ORC2, PCK2, PDGFD, PEG10, PHF3, PHYH, PIGV, PIK3CA, PIK3IP1, PIM1, PIM2, PITPNC1, PLA2G15, PLPP1, PMAIP1, PNRC1, POLH, POU2AF1, PPP2R5C, PRDM2,
PRIM1, PRKACB, PYHIN1, RAD17, RAD21, RANBP9, RASAL1, RB1CC1, RBM38, RELB, RETREG3, RGS1, RHOH, RIPOR2, RMC1, RNF13, RNFT2, RPL27A, RPS6KA5, RUBCNL, SATB1, SAV1, SEC14L1, SERINC1, SERINC3,
SGCE, SH2B3, SINHCAF, SLC2A5, SLC35E2B, SLC35E3, SLC38A2, SLC6A16, ST14, ST3GAL5, SYT17, SYTL2, TANK, TCL1A, TMEM187, TMEM243, TMX4, TRIM66, TSC1, TUT7, UBR7, WAC, WASF2, WASHC4, WDR11,
WDR19, WSB1, XPC, YIPF1, ZBED1, ZC2HC1A, ZDHHC4, ZNF451

Down-regulated or lower (392):
ABCC4, ABCE1, ACAT2, ACSL1, ACTR6, ADAM19, ADAP2, ADORA2A, ADSS2, AKAP8, AMD1, AMPD2, ANKRD28, APOBEC3F, APOBEC3G, ARFGAP3, ARHGAP17, ARL6IP5, ARPC5L, ATP10D, B4GALT5, BAG2, BAZ1A, BCAR3, BCL11A,
BCL2A1, BHLHE40, BMI1, BTN2A1, BYSL, C11orf24, C21orf91, CA8, CAMK1D, CBFA2T3, CBX6, CCDC86, CCDC88C, CCL4, CD180, CD22, CD70, CD72, CDC42EP3, CDV3, CEPT1, CHD4, CHKA, CHORDC1, CHSY1,
CIAPIN1, CKAP4, CNPY3, COA4, COA7, CORO1C, CREM, CRIP1, CRYBG1, CSK, CSRNP3, CTBP2, CTSC, CTSZ, CYP51A1, DAXX, DCTN5, DCTPP1, DDIT4, DDX10, DDX21, DENND2D, DENND4B, DENND5B, DESI1,
DHCR24, DHCR7, DHX9, DIAPH1, DKC1, DLAT, DLEU2L, DNAJA1, DNAJC2, DOK3, DTX4, DUSP2, DUSP5, EAF2, EBNA1BP2, ECD, EGR2, EHD4, EIF3J, EIF4E, EIF4ENIF1, ELF4, EMG1, EMP3, ESF1,
ETF1, FADS1, FAM216A, FAM53B, FASN, FCGR2B, FCHSD2, FCRL2, FERRY3, FGD2, FKBP4, FOXN3, FUT8, GALNT14, GALNT7, GAR1, GCNT1, GM2A, GNB1L, GOLGA3, GPR18, GPR65, GRK5, GRPEL1, GSDME,
GTF2E2, GTF2I, GTPBP4, HARS1, HEATR3, HIVEP3, HMGCR, HMGCS1, HSP90B1, HSPA5, HSPA8, HSPBP1, HSPH1, HTR3A, ICAM2, ID3, IER2, IFI30, IFRD2, IGF2BP3, IKZF1, IL27RA, INSIG1, ITGA4, ITGAL,
ITGB2, ITGB7, JAM2, JMJD6, KAT2B, KDM4B, KIF3B, KLF10, KLF13, KMO, KNOP1, LARP4, LASP1, LAT2, LAX1, LCK, LIMA1, LINC00869, LMO2, LOC387820, LOC645468, LOC653256, LOC728844, LOC728866, LOC729978,
LOC732402, LPCAT1, LPIN1, LPXN, LRP8, LRRK1, LRRN3, LTA, LY9, LYL1, MAK16, MALT1, MANF, MAST3, MAT2A, MCM3AP-AS1, MDFIC, METTL1, MGLL, MIOS, MIR21, MLEC, MRPS17, MRPS28, MRTO4,
MSMO1, MTFR1, MUS81, MYBBP1A, MYD88, MZB1, NAA15, NAMPT, NCF1, NDUFAF4, NLGN4X, NOL4, NOP16, NOP2, NSD1, NSDHL, NSG1, NUCB2, NUP160, NUP98, OGFOD1, OPN3, PA2G4, PAK1IP1, PALM2AKAP2,
PCBP1, PCDHGB3, PDCL3P5, PDE9A, PDIA6, PDSS1, PEA15, PEMT, PES1, PHACTR1, PHTF2, PIEZO1, PIK3C2B, PIK3R3, PLEK, PLEKHF2, PMM2, PNP, POP1, POU2F1, PPP1R16B, PPRC1, PRDM10, PRKCD, PRKD2,
PRMT5, PRO2964, PRPF39, PSME4, PTAFR, PTGS1, PTPN6, PTPN7, PTRH2, PUM3, PUS1, PUS7, PVRIG, PWP2, RAB33A, RAB3A, RAB8B, RABEPK, RALGPS2, RANBP6, RAP2C, RASA4, RASGRP1, RASSF2, RBM12,
RCBTB2, RGL2, RGS19, RHOBTB2, RIOX2, RPL17P36, RPP40, RRP15, RRS1, RUFY1, RUNX1-IT1, RUNX3, SAMSN1, SASH3, SCD, SCO2, SDF2L1, SEC62, SEMA4A, SEPHS2, SETX, SFMBT1, SFN, SH2B2, SHLD2,
SIPA1, SIT1, SLAMF1, SLC16A6, SLC17A9, SLC23A2, SLC25A22, SLC25A32, SLC2A6, SLC31A1, SLC35D1, SLC39A14, SLC43A3, SLC5A6, SLC7A6, SLC7A7, SMIM14, SNHG17, SNUPN, SPC25, SPIB, SPON2, SQLE, SREK1, SRSF2,
SRSF3, SRSF7, ST6GALNAC4, STAU2, STIP1, STK17B, SYNCRIP, SYNE3, SYNGR2, SYPL1, TBL1XR1, TEC, TESK1, TFEB, THUMPD2, THY1, TIMM10B, TIPIN, TLCD3A, TLR1, TMC6, TNF, TNFAIP8, TNFRSF17, TOB1,
TOB2, TOR3A, TP53BP1, TPM4, TRAF3IP3, TRAF4, TRAF5, TRIB1, TRIB3, TRIM8, TSEN2, TSLIG3A, TTC9, TXNIP, UBR5, UBXN8, UCHL5, UCK2, USP2, USP36, UTP20, UTP3, VASP, VAV1, VCPKMT,
WDR3, WDR43, WDR46, WDR77, WTAP, XYLT1, ZBTB38, ZCCHC2, ZFP36, ZMIZ1, ZMPSTE24, ZNF232, ZNF318, ZNF395, ZNF573, ZNF586, ZNF593

Gene list: SYK druginhibition human GSE34176 sample 1930
Study: GSE34176
